Organism: Homo sapiens
Source: Enrichr library LINCS L1000 Chem Pert
Set type: genes differentially expressed after treatment with a drug or compound
Resource: https://clue.io/

Up-regulated or higher (40):
- AKR7A2 (aldo-keto reductase family 7 member A2)
- ALDOC (aldolase, fructose-bisphosphate C)
- ANOS1 (anosmin 1)
- BRD2 (bromodomain containing 2)
- BTG2 (BTG anti-proliferation factor 2)
- CEBPA (CCAAT enhancer binding protein alpha)
- CHI3L2 (chitinase 3 like 2)
- COL3A1 (collagen type III alpha 1 chain)
- COL9A2 (collagen type IX alpha 2 chain)
- DCN (decorin)
- DHRS2 (dehydrogenase/reductase 2)
- DSP (desmoplakin)
- EGR1 (early growth response 1)
- EIF1AY (eukaryotic translation initiation factor 1A Y-linked)
- ELOVL5 (ELOVL fatty acid elongase 5)
- FABP7 (fatty acid binding protein 7)
- FAM107A (family with sequence similarity 107 member A)
- GPM6A (glycoprotein M6A)
- GPX1 (glutathione peroxidase 1)
- H1-2 (H1.2 linker histone, cluster member)
- H2AC25 (H2A clustered histone 25)
- H2AC6 (H2A clustered histone 6)
- H2BC12L (H2B clustered histone 12 like)
- H2BC5 (H2B clustered histone 5)
- HLA-DQA1 (major histocompatibility complex, class II, DQ alpha 1)
- HSD17B12 (hydroxysteroid 17-beta dehydrogenase 12)
- IFI27 (interferon alpha inducible protein 27)
- KIF5C (kinesin family member 5C)
- KLHL21 (kelch like family member 21)
- NEBL (nebulette)
- NR4A1 (nuclear receptor subfamily 4 group A member 1)
- NR4A2 (nuclear receptor subfamily 4 group A member 2)
- PTHLH (parathyroid hormone like hormone)
- RHOV (ras homolog family member V)
- SAT1 (spermidine/spermine N1-acetyltransferase 1)
- SERPINA3 (serpin family A member 3)
- SERPINE2 (serpin family E member 2)
- SIK1 (salt inducible kinase 1)
- SLC1A1 (solute carrier family 1 member 1)
- TUBB2A (tubulin beta 2A class IIa)

Down-regulated or lower (35):
LGR5 ZNF586 HOXA10 ATP9A TMEM176B PLAC8 MPO JADE2 AUTS2 PCP4 ARID5B MS4A1 OLFM4 PRR15L SLIT2 GABPB1 ACTG2 TNS3 DEPTOR XIST EPHA3 CHST15 PIK3C3 MAGEA6 EGFR
TMEM243 MDK VAV3 IGFBP4 CXCL12 MAGEA3 TPBG VCAN STC2 KLHL9

Set: LJP006 MCF7 3H-XMD-1150-3.33
